Organism: Homo sapiens
Source: Harmonizome dataset CM4AI KOLF21J CRISPRi Gene Perturbation Atlas
Set type: gene perturbation
Association: gene-gene perturbation associations by differential expression of gene A following perturbation of gene B
Measurement: gene expression by RNA-seq

Increased expression (233):
SHD, HBA2, PTPRQ, C9orf57, SV2B, SCML4, PLEK2, EGR2, RHCG, TEX11, CSF3R, SIX1, RSPH1, TNFSF10, ACRBP, LILRB3, HES4, IRX1, PLIN1, GGN, RXFP2, SLC7A13, GOLGA6L7, POU2AF2, MOS,
PLA2G5, GUCY1A1, RBBP8NL, HK3, SLCO1B3, IL22RA1, CD19, FCGR1A, IZUMO3, SCARA5, SLC26A4, FAM180B, CSRP3, CD93, SLC22A10, CAMKV, SIX6, PEAK3, GJA3, ACP7, LRRC8C-DT, OC90, CD68, MGARP, SPATA31H1,
THRSP, SPANXB1, CIMIP4, ASPA, GABRA2, FOLR3, EPCIP, C6orf58, OR2J3, CDKN2B, CIMIP7, SLC16A11, STRIT1, LRRIQ4, CLIP4, SPACA9, TAS1R1, CCDC198, OR10AG1, BEST3, ASZ1, IL16, TSPAN1, SAG, SLC2A5,
OTOR, STYXL2, SQOR, PLN, GPX5, EFNB1, OR1R1, VCX3B, RGS21, CFAP107, TBX20, FPR2, GRXCR1, PVRIG, OR5H1, TERB1, PTPRC, ARL5C, EDAR, TMEM235, NPIPB9, LRTM3, LYLDT1, KASH5, PRR4,
CCR4, GBP2, S100A5, ITGAX, FBXO39, VHLL, LRRC43, CH25H, OXGR1, TCEANC, GSTT2B, C11orf91, DCAF12L2, PRSS55, KCNH3, TMEM86A, HHIPL2, OR9A4, MT1A, AMER3, ACKR2, PRSS54, HAVCR1, SULT2A1, GCGR,
SLC25A31, C1orf105, RIPK3, ETV3L, DKK1, NLRP14, ART4, SLC38A8, ASTL, TRADD, C16orf78, CRHBP, ENTPD3, PCDHGA7, TEX19, CDRT15L2, SST, LRRC31, THEM5, TRPC5OS, CYP4B1, R3HDML, ASCL2, SLC10A6, GRM6,
CD33, APCDD1, OR5A1, PODN, SHISA3, ATOH8, COL15A1, NAA11, ADAM20, ANGPTL6, B3GNT8, NKPD1, KRTAP4-9, SMIM10, REC8, RND3, RSF1, KIAA0408, UBE2A, ANKRD11, CDH12, ARHGEF39, CPQ, HSH2D, FAM209B,
CCDC92, PDF, SPATA16, PCDHA1, MEIOB, EGFL6, SMIM18, FAM186A, HERC5, PHF14, DNASE2, ETFA, BAHD1, PIK3AP1, SCAMP1, SH2B2, ZBTB42, MROH5, RAB36, DOHH, GPLD1, IL18R1, RGS8, PPP1R26, SIX3,
PBLD, ABCA4, FASTKD3, HCFC1, SCYL1, ABHD13, FBXO2, ZNF174, EXO1, BAX, MED14, ALDH18A1, CRK, SF3B3, SDE2, CCDC6, TSLIG3A, MBNL3, NDFIP1, C15orf40, PUS7, G2E3, AGPAT5, SHC3, TMEM33,
MFAP2, CLEC9A, DOLPP1, PILRB, MLH3, NEURL1, KLHL3, SETD6

Decreased expression (100):
PAQR6 MAGEA4 EVA1A SERTM1 AIFM3 ZNF688 STMND1 PRB2 CMTM2 EBF4 FCGR2A CXCR5 RGPD3 COL19A1 GPRC5D LRRTM1 PLK5 IL2RB TIE1 VWC2L CLNK TSSK6 TMEM215 ITPKA ITGB3
CRHR1 CDK20 SLC2A7 PLAC8 HUS1B NUPR1 FGR UBXN10 ZNF835 CNTD1 POMC KCNJ11 GOLGA8B YIPF5 ZNF816 TERF2 SPATC1 POFUT2 ALKBH7 CDCA5 SLC47A1 ALDH1A2 RAP1B RAB10 GRB7
COL4A4 CHAC1 LRRC8A TRIML2 CKB ORC4 GART CFAP74 ANKFN1 DCAF12L1 PDHB MRAS KRT18 SMAD1 YAE1 PARM1 H2AC25 CACNA1D DEUP1 JHY ST8SIA6 WDR91 ZNF524 TRIM47 RLN1
PYY ADAM33 KIAA1549 SLC25A5 GTF3A AGPAT3 FAM133A TBC1D14 BACH1 RDH12 RPL5 CLUH FANCC CMTR2 GRAMD2B CASTOR1 YEATS2 PDLIM1 RPL24 ARL6IP1 NPHS1 SMPDL3B CAMK2N2 MMS22L KHDRBS1

Gene set: ALX4
ALX homeobox 4. This gene encodes a paired-like homeodomain transcription factor expressed in the mesenchyme of developing bones, limbs, hair, teeth, and mammary tissue. Mutations in this gene cause parietal foramina 2 (PFM2); an autosomal dominant disease characterized by deficient ossification of the parietal bones. Mutations in this gene also cause a form of frontonasal dysplasia with alopecia and hypogonadism; suggesting a role for this gene in craniofacial development, mesenchymal-epithelial communication, and hair follicle development. Deletion of a segment of chromosome 11 containing this gene, del(11)(p11p12), causes Potocki-Shaffer syndrome (PSS); a syndrome characterized by craniofacial anomalies, mental retardation, multiple exostoses, and genital abnormalities in males. In mouse, this gene has been shown to use dual translation initiation sites located 16 codons apart. [provided by RefSeq, Oct 2009] (NCBI Entrez Gene Database, 60529)
